tanespimycin-6185
Homo sapiens, Harmonizome dataset CMAP Signatures of Differentially Expressed Genes for Small Molecules

Set type: small molecule perturbation
Association: gene-small molecule associations by differential expression of gene following small molecule perturbation
Measurement: gene expression by microarray

Increased expression (100):
- AHI1 (Abelson helper integration site 1)
- AHSA1 (activator of HSP90 ATPase activity 1)
- ARFGEF2 (ARF guanine nucleotide exchange factor 2)
- ARVCF (ARVCF delta catenin family member)
- ASTN2 (astrotactin 2)
- BAG3 (BAG cochaperone 3)
- BLTP1 (bridge-like lipid transfer protein family member 1)
- C11orf16 (chromosome 11 open reading frame 16)
- CAP2 (cyclase associated actin cytoskeleton regulatory protein 2)
- CASP1 (caspase 1)
- CASP4 (caspase 4)
- CCNG2 (cyclin G2)
- CCNK (cyclin K)
- CD300A (CD300a molecule)
- CD70 (CD70 molecule)
- CDC14A (cell division cycle 14A)
- CDC14B (cell division cycle 14B)
- CEBPD (CCAAT enhancer binding protein delta)
- CEP135 (centrosomal protein 135)
- CHORDC1 (cysteine and histidine rich domain containing 1)
- CLIP2 (CAP-Gly domain containing linker protein 2)
- CNNM2 (cyclin and CBS domain divalent metal cation transport mediator 2)
- COL1A1 (collagen type I alpha 1 chain)
- COL1A2 (collagen type I alpha 2 chain)
- COL4A2 (collagen type IV alpha 2 chain)
- COL7A1 (collagen type VII alpha 1 chain)
- CREM (cAMP responsive element modulator)
- CRYZ (crystallin zeta)
- CTNNBIP1 (catenin beta interacting protein 1)
- CYP2C19 (cytochrome P450 family 2 subfamily C member 19)
- CYP2W1 (cytochrome P450 family 2 subfamily W member 1)
- DIAPH2 (diaphanous related formin 2)
- DNAJA1 (DnaJ heat shock protein family (Hsp40) member A1)
- DNAJA4 (DnaJ heat shock protein family (Hsp40) member A4)
- DNAJB1 (DnaJ heat shock protein family (Hsp40) member B1)
- DNAJB4 (DnaJ heat shock protein family (Hsp40) member B4)
- DRD2 (dopamine receptor D2)
- FAM13A (family with sequence similarity 13 member A)
- FAS (Fas cell surface death receptor)
- FKBP4 (FKBP prolyl isomerase 4)
- FLJ11292
- GEM (GTP binding protein overexpressed in skeletal muscle)
- GNRH1 (gonadotropin releasing hormone 1)
- GP6 (glycoprotein VI platelet)
- GPX2 (glutathione peroxidase 2)
- H2AC13 (H2A clustered histone 13)
- H2AC15 (H2A clustered histone 15)
- HFE (homeostatic iron regulator)
- HNRNPD (heterogeneous nuclear ribonucleoprotein D)
- HOXA10 (homeobox A10)
- HSPA4L (heat shock protein family A (Hsp70) member 4 like)
- HSPB1 (heat shock protein family B (small) member 1)
- HSPH1 (heat shock protein family H (Hsp110) member 1)
- HYMAI (hydatidiform mole associated and imprinted)
- ID2B (inhibitor of DNA binding 2B (pseudogene))
- IGHG1 (immunoglobulin heavy constant gamma 1 (G1m marker))
- KMO (kynurenine 3-monooxygenase)
- LHPP (phospholysine phosphohistidine inorganic pyrophosphate phosphatase)
- LILRA5 (leukocyte immunoglobulin like receptor A5)
- LINC00260 (long independently transcribed non-coding RNA 260)
- MBNL2 (muscleblind like splicing regulator 2)
- MBOAT2 (membrane bound glycerophospholipid O-acyltransferase 2)
- MICAL2 (microtubule associated monooxygenase, calponin and LIM domain containing 2)
- MS4A6A (membrane spanning 4-domains A6A)
- NEFM (neurofilament medium chain)
- NOS1 (nitric oxide synthase 1)
- NR4A2 (nuclear receptor subfamily 4 group A member 2)
- NR4A3 (nuclear receptor subfamily 4 group A member 3)
- NR6A1 (nuclear receptor subfamily 6 group A member 1)
- OGA (O-GlcNAcase)
- P4HA2 (prolyl 4-hydroxylase subunit alpha 2)
- PAPPA (pappalysin 1)
- PBXIP1 (PBX homeobox interacting protein 1)
- PCDH12 (protocadherin 12)
- PCSK5 (proprotein convertase subtilisin/kexin type 5)
- PDE4B (phosphodiesterase 4B)
- PKN2 (protein kinase N2)
- PLD2 (phospholipase D2)
- PPID (peptidylprolyl isomerase D)
- PRKACB (protein kinase cAMP-activated catalytic subunit beta)
- RIMS1 (regulating synaptic membrane exocytosis 1)
- SAMD4A (sterile alpha motif domain containing 4A)
- SCARB2 (scavenger receptor class B member 2)
- SERPINH1 (serpin family H member 1)
- SLC15A2 (solute carrier family 15 member 2)
- SNAP23 (synaptosome associated protein 23)
- SPATS2L (spermatogenesis associated serine rich 2 like)
- SPIB (Spi-B transcription factor)
- SPTLC2 (serine palmitoyltransferase long chain base subunit 2)
- ST13 (ST13 Hsp70 interacting protein)
- STARD13 (StAR related lipid transfer domain containing 13)
- TGFBI (transforming growth factor beta induced)
- THBS1 (thrombospondin 1)
- TNKS (tankyrase)
- VSNL1 (visinin like 1)
- ZBTB38 (zinc finger and BTB domain containing 38)
- ZER1 (zyg-11 related cell cycle regulator)
- ZMYND8 (zinc finger MYND-type containing 8)
- ZNF639 (zinc finger protein 639)
- ZXDB (zinc finger X-linked duplicated B)

Decreased expression (99):
ADRB2, AIRIM, AMT, APOL6, ARID5A, BHLHE41, CCDC86, CD1C, CD300C, CD82, CDR2L, CHAC1, CHML, CHST12, CYP1B1, DDN, DDX10, DLEU1, DNAJC12, DOK3, EEF2KMT, EGR1, ELP5, ENDOG, ERN2,
FAM184A, FAM86B1, FBXL6, FHIT, FHL3, FJX1, FOSL1, FPGS, GNB1L, HIVEP3, ID3, IMPDH1, IRX5, KIF21B, LHFPL6, LINC00115, LRFN4, LRP3, MEGF8, METTL8, MFSD11, MOCOS, MVD, MYC, NR1D2,
NSUN6, NXT1, OAS3, PFAS, PHLDA2, PPP1R14B, PRDM13, PSKH1, PUS7, RASAL1, RFXAP, RGS13, RHOBTB2, RPP25, RTL10, SALL2, SCO2, SETD1A, SLC1A5, SLC25A23, SLC25A32, SLC27A5, SLC39A14, SLC39A4, SNAI1,
SOX12, STARD3, STBD1, STRA13, TERT, TICAM1, TIPARP, TMEM134, TMEM177, TMEM267, TMEM268, TMEM80, TNF, TNFRSF21, TRIB3, TWNK, UNC119, URB2, USP36, XRCC3, ZNF593, ZNF667, ZNF74, ZSCAN5A
